# BRD-A01645196_garcinol_MCF7_24_h_10_um

Organism: Homo sapiens
Source: Harmonizome dataset LINCS L1000 CMAP Signatures of Differentially Expressed Genes for Small Molecules
Set type: small molecule perturbation
Association: gene-small molecule associations by differential expression of gene following small molecule perturbation
Measurement: gene expression by L1000 assay

Increased expression (21):
1060P11.3, ABHD2, ALDH1A1, ALDH3B2, CTSE, DDIT4, FRZB, FXYD5, HMGCS2, HOXB2, MSMB, PHGDH, PTPRZ1, SCRG1, SCYL3, SLC35F2, SORD, TARP, TFAP2A, TPBG, YME1L1

Decreased expression (34):
- SLC16A3 (solute carrier family 16 member 3)
- CA12 (carbonic anhydrase 12)
- RGS13 (regulator of G protein signaling 13)
- CXCL5 (C-X-C motif chemokine ligand 5)
- DEFB1 (defensin beta 1)
- SRGN (serglycin)
- ADAMDEC1 (ADAM like decysin 1)
- FBXL12 (F-box and leucine rich repeat protein 12)
- GATA6 (GATA binding protein 6)
- COX7A1 (cytochrome c oxidase subunit 7A1)
- PRAME (PRAME nuclear receptor transcriptional regulator)
- KRT23 (keratin 23)
- TMPRSS3 (transmembrane serine protease 3)
- ADAMTS5 (ADAM metallopeptidase with thrombospondin type 1 motif 5)
- LOXL2 (lysyl oxidase like 2)
- CADM1 (cell adhesion molecule 1)
- CDKN1C (cyclin dependent kinase inhibitor 1C)
- ODC1 (ornithine decarboxylase 1)
- TOX3 (TOX high mobility group box family member 3)
- SLC16A7 (solute carrier family 16 member 7)
- HACD1 (3-hydroxyacyl-CoA dehydratase 1)
- ADGRL2 (adhesion G protein-coupled receptor L2)
- CLDN8 (claudin 8)
- CXCL13 (C-X-C motif chemokine ligand 13)
- S100A8 (S100 calcium binding protein A8)
- EREG (epiregulin)
- PEG10 (paternally expressed 10)
- NRP1 (neuropilin 1)
- ARHGAP29 (Rho GTPase activating protein 29)
- TNC (tenascin C)
- EFNB2 (ephrin B2)
- PODXL (podocalyxin like)
- KCNMA1 (potassium calcium-activated channel subfamily M alpha 1)
- PTGER3 (prostaglandin E receptor 3)
